# BRD-K98490050_-666_A375_6.0_h_10.0_um

Organism: Homo sapiens
Source: Harmonizome dataset LINCS L1000 CMAP Signatures of Differentially Expressed Genes for Small Molecules
Set type: small molecule perturbation
Association: gene-small molecule associations by differential expression of gene following small molecule perturbation
Measurement: gene expression by L1000 assay

Increased expression (128):
- 1060P11.3
- ACKR3 (atypical chemokine receptor 3)
- ADM (adrenomedullin)
- ARMCX1 (armadillo repeat containing X-linked 1)
- ATF3 (activating transcription factor 3)
- BCL2A1 (BCL2 related protein A1)
- BCL3 (BCL3 transcription coactivator)
- BHLHE40 (basic helix-loop-helix family member e40)
- BMP2 (bone morphogenetic protein 2)
- BTG2 (BTG anti-proliferation factor 2)
- CADM1 (cell adhesion molecule 1)
- CCL2 (C-C motif chemokine ligand 2)
- CCL20 (C-C motif chemokine ligand 20)
- CCL4 (C-C motif chemokine ligand 4)
- CCN1 (cellular communication network factor 1)
- CCNL1 (cyclin L1)
- CD83 (CD83 molecule)
- CDKN1A (cyclin dependent kinase inhibitor 1A)
- CELF2 (CUGBP Elav-like family member 2)
- CHI3L1 (chitinase 3 like 1)
- CITED2 (Cbp/p300 interacting transactivator with ED-rich tail 2)
- COL1A1 (collagen type I alpha 1 chain)
- COL6A1 (collagen type VI alpha 1 chain)
- CPA3 (carboxypeptidase A3)
- CX3CL1 (C-X3-C motif chemokine ligand 1)
- CXCL1 (C-X-C motif chemokine ligand 1)
- CXCL2 (C-X-C motif chemokine ligand 2)
- CXCL3 (C-X-C motif chemokine ligand 3)
- CXCL8 (C-X-C motif chemokine ligand 8)
- DCN (decorin)
- DDB2 (damage specific DNA binding protein 2)
- DUSP1 (dual specificity phosphatase 1)
- DUSP2 (dual specificity phosphatase 2)
- DUSP5 (dual specificity phosphatase 5)
- DYRK3 (dual specificity tyrosine phosphorylation regulated kinase 3)
- EFNA1 (ephrin A1)
- EGR1 (early growth response 1)
- EGR2 (early growth response 2)
- EGR3 (early growth response 3)
- EHD1 (EH domain containing 1)
- FAS (Fas cell surface death receptor)
- FEZ1 (fasciculation and elongation protein zeta 1)
- FHL2 (four and a half LIM domains 2)
- FOS (Fos proto-oncogene, AP-1 transcription factor subunit)
- FOSB (FosB proto-oncogene, AP-1 transcription factor subunit)
- FOSL2 (FOS like 2, AP-1 transcription factor subunit)
- FOXO1 (forkhead box O1)
- G0S2 (G0/G1 switch 2)
- GADD45A (growth arrest and DNA damage inducible alpha)
- GADD45B (growth arrest and DNA damage inducible beta)
- GAS1 (growth arrest specific 1)
- GEM (GTP binding protein overexpressed in skeletal muscle)
- H1-0 (H1.0 linker histone)
- HCAR3 (hydroxycarboxylic acid receptor 3)
- HES1 (hes family bHLH transcription factor 1)
- HLA-B (major histocompatibility complex, class I, B)
- HLA-C (major histocompatibility complex, class I, C)
- HMOX1 (heme oxygenase 1)
- ICAM1 (intercellular adhesion molecule 1)
- IER2 (immediate early response 2)
- IER3 (immediate early response 3)
- IER5 (immediate early response 5)
- IGFBP2 (insulin like growth factor binding protein 2)
- IL1B (interleukin 1 beta)
- IL1R1 (interleukin 1 receptor type 1)
- IL1RN (interleukin 1 receptor antagonist)
- IL32 (interleukin 32)
- IL6 (interleukin 6)
- IRF1 (interferon regulatory factor 1)
- JUN (Jun proto-oncogene, AP-1 transcription factor subunit)
- JUNB (JunB proto-oncogene, AP-1 transcription factor subunit)
- KLF10 (KLF transcription factor 10)
- KLF4 (KLF transcription factor 4)
- KLF6 (KLF transcription factor 6)
- KLHL21 (kelch like family member 21)
- LGALS3 (galectin 3)
- LIF (LIF interleukin 6 family cytokine)
- MAFF (MAF bZIP transcription factor F)
- MCL1 (MCL1 apoptosis regulator, BCL2 family member)
- MT1E (metallothionein 1E)
- MYB (MYB proto-oncogene, transcription factor)
- NFKBIA (NFKB inhibitor alpha)
- NR4A1 (nuclear receptor subfamily 4 group A member 1)
- NR4A2 (nuclear receptor subfamily 4 group A member 2)
- NR4A3 (nuclear receptor subfamily 4 group A member 3)
- OPTN (optineurin)
- PDE4DIP (phosphodiesterase 4D interacting protein)
- PDGFA (platelet derived growth factor subunit A)
- PEG3 (paternally expressed 3)
- PFKFB3 (6-phosphofructo-2-kinase/fructose-2,6-biphosphatase 3)
- PLK3 (polo like kinase 3)
- PMAIP1 (phorbol-12-myristate-13-acetate-induced protein 1)
- PPP1R15A (protein phosphatase 1 regulatory subunit 15A)
- PTGER4 (prostaglandin E receptor 4)
- PTN (pleiotrophin)
- PTX3 (pentraxin 3)
- RAB11FIP1 (RAB11 family interacting protein 1)
- RELB (RELB proto-oncogene, NF-kB subunit)
- RFTN1 (raftlin, lipid raft linker 1)
- RGCC (regulator of cell cycle)
- RRAD (RRAD, Ras related glycolysis inhibitor and calcium channel regulator)
- SAMD4A (sterile alpha motif domain containing 4A)
- SCGB2A1 (secretoglobin family 2A member 1)
- SDC4 (syndecan 4)
- SELE (selectin E)
- SERPINB2 (serpin family B member 2)
- SESN1 (sestrin 1)
- SFRP4 (secreted frizzled related protein 4)
- SGK1 (serum/glucocorticoid regulated kinase 1)
- SIK1 (salt inducible kinase 1)
- SLC2A6 (solute carrier family 2 member 6)
- SOCS3 (suppressor of cytokine signaling 3)
- SOD2 (superoxide dismutase 2)
- SPRY1 (sprouty RTK signaling antagonist 1)
- TFPI2 (tissue factor pathway inhibitor 2)
- TNF (tumor necrosis factor)
- TNFAIP2 (TNF alpha induced protein 2)
- TNFAIP3 (TNF alpha induced protein 3)
- TNFAIP6 (TNF alpha induced protein 6)
- TNFRSF10B (TNF receptor superfamily member 10b)
- TNIP1 (TNFAIP3 interacting protein 1)
- TRAF1 (TNF receptor associated factor 1)
- VCAM1 (vascular cell adhesion molecule 1)
- XIST (X inactive specific transcript)
- ZC3H12A (zinc finger CCCH-type containing 12A)
- ZFP36 (ZFP36 zinc finger CCCH-type)
- ZFP36L1 (ZFP36 like 1 zinc finger CCCH-type)
- ZMAT3 (zinc finger matrin-type 3)

Decreased expression (104):
TMEM47, ASPH, TTK, PRC1, AKR1C2, TSPAN13, ITPRID2, TOP2A, VCAN, HSPD1, SPTBN1, DKK1, PLAAT3, CALD1, TBL1XR1, BUB1, CCNA2, PRSS23, MPZL1, PCSK1, SCD, TRIM14, EPRS1, MACF1, RPS11,
BEX1, CD44, CLTC, CDCA3, LMO2, AKR1C3, SMARCC1, CDKN3, DLGAP5, GPSM2, PBK, DPYSL2, CAV2, SPC25, GNAQ, COCH, CENPA, TPX2, S100P, HMMR, MKI67, RTN1, ABCC3, FOLR1, PLK1,
PROM1, ALCAM, ANXA1, CCND1, CENPF, HSP90AA1, ZBTB38, SAP30, KIF20A, LAPTM4B, NTS, CXCL14, CLIC1, ME1, NCAPG, KIF14, DUSP4, NETO2, ZMYND8, CST1, COL4A1, ADGRG2, NR2F6, HOXB7, LBR,
ARL6IP5, HSPA1A, CDK1, AKR1C1, ECT2, CDH2, DEPDC1, GNG12, AGTR1, ITGA6, ATP1A1, RHOBTB3, TGFBI, NEK2, MBNL1, MAP1B, CLIC4, TGFBR2, MET, TKT, EDNRB, HOXC6, ASPM, KIF23, PPARG,
ARL6IP1, CCNF, CCNB2, SYT1
